Set: CDK8 knockdown 96h MCF7
Species: Homo sapiens
Database: Enrichr library L1000 Kinase and GPCR Perturbations
Set type: genes differentially expressed after knockdown, knockout, mutation or overexpression of the named gene
Resource: https://clue.io/

Up-regulated or higher (300):
USP46, GNRHR, AGER, GPR50, NTF3, RPL8, N4BP2L2-IT2, ZNF480, SLC7A2, MAPK8IP1, DKFZP434C153, EXTL1, MUC8, XKR8, FOXP3, B3GALT1, TMEM140, ADAM18, TCAF1, OPRK1, PECR, USE1, AHCYL2, TSPY1, IZUMO4,
PNPLA4, MTHFR, CC2D1A, OR1F2P, KLHL35, DLGAP2, POLDIP3, TEX28, TMEM70, EFCAB6, RPL3, SARDH, KCNA10, AKAP8, CRHR1, PRX, GHRHR, CDADC1, FEZ2, PIN1P1, GRK4, RAD52, KCNG1, CPVL, PTGDR2,
DLGAP1, THPO, PDE11A, ETV3, CHRNA6, CASP10, PHF20L1, MTNR1B, GIPR, MS4A5, CSHL1, OR2F2, ANO2, CHRNB4, KRT85, LMAN1L, DOHH, RGS14, NENF, FBXW11, AAK1, REG1CP, CEP41, AAGAB, SLC6A11,
CYP2A7P1, MKRN7P, CTC1, ALX3, SHCBP1L, NR6A1, ZFX, STXBP5L, GCNT4, PREX2, TEX15, GBX1, ACRV1, WIZ, OR1D2, RNASEL, AGFG2, MYH13, SLC28A2, TAS2R7, ZIM2, GPER1, PMFBP1, PRDM9, MYEF2,
DYNC2LI1, ZNF835, GPX5, KLF17P1, MTERF3, OR51E2, MAU2, APBA1, TGM5, KCNC4, EPN3, CCDC177, TXNRD2, TRD, ACTL7B, EGR4, KCNJ5, MTMR10, PLCH1, PCDHGA9, FGF6, R3HDM1, CARD14, SLC1A4, TRPC2,
AGAP2, GPR37L1, GH2, MRPS28, CHRNA2, IGSF9B, ACOT11, ADRA2B, FBXW10B, MED9, ZFP64, PRKAG2, MYL10, ZFHX2, MRPL41, NPHP1, KCNQ3, SAA3P, GRK1, TLX2, SRPK2, PIAS2, H2BC13, MAGEC2, G6PC2,
GFM1, DSTYK, POLG, CYTH3, KLHL1, PRRG3, NECTIN1, STRN, UGP2, CEACAM3, S1PR5, YIPF4, NF2, KSR1, DGCR5, GP9, KLK5, PARP8, DRICH1, ATPAF2, IRGC, CYSLTR2, ME2, PIK3CG, PKDREJ,
RPL7, DUX4L8, PTGES2, SNAPC3, C8orf44, ONECUT1, MMP16, BLVRA, LMX1B, ELL, RALB, BTN2A3P, PTTG1, RFXAP, ARL2BP, BTG4, KRT36, GPR135, KIF25-AS1, PUS3, GAB1, UNC45A, BPY2, C12orf43, RPGRIP1,
OR7C1, NOP14-AS1, PRKAA2, TSKS, ADAMTS7, FOXD3, GARRE1, ITPKA, LCOR, SIGLEC8, ARFGEF2, LOC92249, GRK2, PAX3, RHOC, ZNF79, PKNOX1, PRKG1, DEF6, PDIA2, OR1G1, SHOX, ZNF550, TTC22, CYP2D6,
OR7A10, ROBO3, CD5, GHSR, OR7A5, SLC66A3, SH3BP5, FAM90A1, NEUROD2, LY6G6E, LOC100507619, ZNRF4, MYO15A, NEUROD4, ABCD1, CDKL3, PGLYRP4, CAPN11, NOS1, ATRX, NME8, SPR, HCN4, EPS15L1, IGHA1,
GSG1, CCT8L2, MTFR1, SLC12A4, NDUFA2, TECTA, ICAM5, FLJ11292, AMHR2, MEF2D, ESPN, RPS6, ADORA1, ATP6V1D, MXD1, NUCB2, MIP, VCPIP1, PCGF1, PDZD7, CCDC9, TBX19, CDKL1, SUGP1, PCYT1B,
OPN1SW, DLG4, ADPRM, DCLK2, TBKBP1, SMCP, AGRP, SCN10A, NCR1, FLJ20712, HNF4A, MAPK8IP2, BAIAP3, SIRT3, ATXN7L1, TFDP2, UBE2W, AANAT, TNF, TUBB7P, PRKACG, RFX3, CYLC1, ZNF770, IL36G

Down-regulated or lower (300):
TRMT1L, SRSF10, TAF6L, TIMELESS, MGC13053, TAAR5, GABRR1, SLIT1, H2AX, ADCY10, SUPT3H, BTNL2, PPP1R3A, POMP, CRYBA1, EIF3B, FAAP100, MTMR8, PUS7L, H2BC12, TARBP2, FBXO4, FGR, LOC1720, PXMP2,
KIF23, TADA2A, PCDHB8, SCIN, DDR1-DT, FAM193B, CACTIN, SPATA31F2P, B3GAT1, SPTA1, NRF1, ZNF408, COLQ, GCM2, POLRMT, PLXNB1, JMJD4, TIA1, OR7E24, PTH, FAM86B1, TRAM2, DNPEP, RAD51B, RERE,
LMNB1, RPS27, SPPL2B, DICER1, AP4E1, MBOAT7, NCLN, LYSET, ART1, MET, ECE2, GLRA3, BTBD2, MGC4859, PPP3CC, PCBP2, TAS2R13, UIMC1, ARHGAP1, S100A13, GNAT3, IPO9, PDK2, ITGAM, MIA2,
P3H3, DCAF8, TMEM109, CMKLR2, UTP18, CCDC144A, VPS4A, YIPF1, VSIG10, CCND1, NNT, USP49, PSME1, ADRB3, PLD1, DMAC2, ZNF41, QRSL1, CADPS, VENTXP1, FLOT2, RPL34, AKIRIN2-AS1, THADA, SOX14,
C6orf120, H3C1, ACTR1B, CYB561, LOC57399, ATP6V0A1, ULK4, RPLP1, RXFP3, GRIK2, HEXA-AS1, H4C13, DNAJC16, FAM186A, IRAK4, RXRB, KRTAP9-9, PTPRJ, RPS3A, FARS2, EXOC6B, SLC9A7, HNF1B, NUP153, BET1L,
ACOXL, LRFN4, MBD3, MOS, FRS3, RPL11, FLJ42627, TTPA, TBC1D29P, LPAR2, TCF3, HLCS, IFNA21, KRT35, NAA80, USP7, ASCL2, BFSP2, CACNG2, CRHR2, TRMT2A, LOC730101, PPIA, ATP5F1B, SMYD5,
BCKDK, OLAH, MLEC, ZNF355P, ADAMTS12, SLC22A13, GP6, OCRL, INTS15, NOL9, SRRM2, TGFB1, TTC23, JAK3, CNTNAP3B, OPRL1, LINC01565, TPI1, ZNF549, PORCN, SLCO2B1, PSMB6, NLRP2, RNPS1, SLC35B1,
LMNB2, LINC00339, WDR18, INTS5, TCP10L, PARP1, HIC1, OR12D2, SIPA1L3, TNNI3, IFNA2, BTC, NUBP2, TONSL, ZNF80, OPA1, GPR176, ZNF749, TRIM3, TBX2, GRM7, GPR3, PATZ1, NOL10, ARFGAP2,
LHX1, MUL1, ERP29, AFF3, SEMG2, EIF2D, ZBTB22, H2AC16, B4GALT7, UBE2A, NOX3, ZNF613, ACAP2, NAV3, TFIP11, PHF2, KCNH6, TNFRSF4, FZD2, TCL6, NR2E3, THRA, MCM3AP, RPL10, AURKAIP1,
ITGB1, OR5I1, RTEL1, PDE7B, RPS16, AGBL2, ADGRV1, PDE6C, ATP5MC2, ZNF674, SPACA1, PREP, MIF, CORO7, ZNF154, ENTPD4, RBMY2FP, HNRNPA3P1, IFNAR2, CEP85, TRIM10, GLRA1, AGPAT1, RNF40, CPNE3,
KCNH1, FOXC2, IL17A, TNKS, USP21, UROD, MCM6, DMXL1, NAGLU, SLC38A2, XIST, PFKL, OR7E87P, NRIP1, ATAT1, SETDB1, PPEF1, SUV39H2, FAABTP, GAS6, MAGOH2P, KCTD2, NPFFR1, IGHV5-78, KRT8P12,
ZNF76, PMCHL1, NAP1L4, PBRM1, PAK6, MAGEC3, CTDNEP1, MAST2, SEC14L3, BTN1A1, INTS14, SPDEF, IFNA5, DUS1L, ATP1B4, CCDC82, VAC14, USH2A, AGRN, CATR1, NCAPH2, C1orf159, ZNF407, PPEF2, PIGO
